# Proteomic Csf Leptomeningeal Metastases GSE141021 1

Organism: Homo sapiens
Source: Enrichr library RNAseq Automatic GEO Signatures Human
Set type: genes differentially expressed between conditions of a GEO RNA-seq study

Up-regulated or higher (250):
ABCC2, ABCG4, AC023283.1, ACACB, ADAMTS14, ADHFE1, AFF3, AHCYL2, AIF1L, AKAP6, ALAD, AMOT, ANK3, ANKRD13C-DT, APBA1, APC, APOL6, AR, ARHGAP24, ARHGEF3, ARRDC3, ARRDC4, ATP6V0A4, B3GALT2, BCL2L11,
BCL3, BCL6, BNC2, BRD8, C11orf71, C14orf132, C21orf91, CABLES1, CAP2, CAPN3, CCDC191, CD44, CDC25C, CDC42EP4, CDK15, CEBPD, CERT1, CGNL1, CHSY3, CITED1, CITED2, CLIC4, CNTN6, CNTNAP1, COBLL1,
CPM, CRACD, CSF1, CTH, CTSK, CYP2U1, DCT, DEPP1, DIO2, DIPK1A, DIPK1C, DMTN, DMXL2, DNAJB5, DNAJC1, DPYSL3, DZIP3, EDNRB, EEIG1, EFHD1, EFNA1, EHHADH, ELAPOR2, ENOX1, ENPP2,
EOMES, EPAS1, FAM124A, FAM53B, FAT4, FBXO44, FEM1C, FGD6, FGFR3, FIGN, FN3K, FOXP3, FRY, FST, FSTL1, FSTL4, FZD2, GAB1, GALNT3, GAS1, GBP2, GJA3, GPAM, GPNMB, GPR146,
GPRC5A, GPSM2, GRAP2, GSTM4, GULP1, HAS2, HKDC1, HMGCL, HOXC6, HPGD, HTR7P1, ID2, ID3, IFT81, IRF4, IRF9, JAK2, KANK2, KCNIP2, KCNIP3, KCNJ13, KCNQ3, KDM3A, KDM4A, KIDINS220,
KIF20A, L1CAM, LINS1, LRAT, MAF, MAP2K6, MATN2, MCC, MEIS1, MET, MLLT3, MMP2, MNMIP1, MOB3B, MTATP6P11, MTCO1P11, MTMR10, MTND1P11, MTND5P14, MTURN, MXD4, MYLIP, MYLK, NALCN, NAV3,
NEK1, NLRC5, NNT, NREP, NUP93, OCA2, OMG, ONECUT1, OSBPL1A, PBLD, PBXIP1, PCDH18, PCDH7, PDE6G, PDK2, PLAG1, PLCH1, PLP1, PNRC1, POU3F1, PPM1L, PPP2R2B, PRELP, PRKCE, PRUNE2,
PSRC1, PTEN, PTGR2, PTPRM, RAB3C, RBM24, RBM43, RESF1, RHOBTB1, RNF122, RNF150, RNPC3, ROBO2, RORB, RP11-380G5.3, RPE65, RUFY3, RUNX1, SALL1, SAMD9L, SDK2, SEMA4B, SGCD, SH3BP4, SLC11A2,
SLC17A7, SLC24A1, SLC2A13, SLC46A3, SLC4A4, SMAD6, SMPD1, SNAI2, SOCS3, SORBS3, SOX4, SOX6, SPOCK1, SRSF8, ST6GALNAC2, STAT3, STK32A, STON1, STRIP2, SULT1C2, TBX2, TCN1, TENM3, TET1, TFAP2A,
TGFB2, TJP2, TMEM117, TMEM51, TMEM59, TMEM67, TMEM86A, TMPRSS5, TNRC6B, TP53I3, TP53INP2, TRAK1, TRERF1, TRIM69, TSPAN10, TUBA1A, TULP3, TYRP1, UTRN, VASN, VEPH1, VN1R68P, ZEB2, ZFAND5, ZNF536

Down-regulated or lower (250):
ABTB2, ACSL1, ACSL3, ACTN1, ACVR1, ADO, AGO2, AGPAT5, ALDH1A3, AMD1, ARAP3, ARHGEF2, ATP2B1, AXIN1, B4GALT6, BDNF, BIN3, BMP8B, C10orf90, C2CD2, CBARP, CCAR2, CCND1, CD276, CDK5R1,
CDKN2B, CDT1, CDYL, CEMIP2, CEP170B, CEP85L, CHAF1A, CHRM3, CHST11, CIAO1, COL19A1, COL5A1, CSF2RA, CSPG4, CTLA4, CYTH3, DAAM2, DAB2IP, DCBLD2, DDX21, DHX33, DOT1L, DUSP4, DUSP5, DUSP6,
EGR1, EGR2, EGR3, EHBP1L1, ELMO1, EMILIN2, ENC1, ENTR1, EPHA4, ETS2, ETV1, ETV3, ETV4, ETV5, FAM222B, FASTKD4, FHOD1, FIGNL1, FOSL1, FRMD8, G3BP2, GDF15, GJB1, GNG12, GNL3,
GPR3, HES1, HEY1, HEY2, HK2, HMGA2, HOXA3, HTR7, ID4, IER2, IER3, IFNGR2, IL10, IL1RAP, INPP5F, ITGA10, ITGB3, ITPK1, KANK1, KCNC4, KLF16, KRT18, LDLRAD3, LEF1, LHFPL2,
LIF, LONRF2, LONRF3, LRATD2, LRP8, LSR, MAML3, MANSC1, MAP2K3, MAP3K1, MCAM, MEX3C, MGAT1, MGAT5, MMP16, MYBBP1A, MYC, NAA25, NANOS1, NEDD9, NFATC2, NIBAN2, NOCT, NOLC1, NOP16,
NOP2, NR4A1, NRROS, NUP50, OPHN1, OTUD4, PDCD11, PDE4B, PFKFB3, PHC2, PHLDA1, PHLDA2, PHLDA3, PLAT, PLEC, PLK3, PLPP3, PLXNA2, POLE, POLR1B, POLR1E, POLR3E, POU3F2, PPARGC1B, PPP1R18,
PPP1R9A, PPRC1, PRAG1, PRKD3, PRMT2IP, PTCH1, PTPN12, PTPRE, PUS1, PXYLP1, PYGB, RASA2, RASL11B, RASSF3, RLBP1, RND3, RNF145, RNF157, RNF19A, RPSAP52, RRP12, RRP1B, RUBCNL, SCML4, SDC3,
SEH1L, SH2B3, SH3BP1, SH3TC2, SHISA2, SHROOM2, SHROOM3, SIPA1L2, SKI, SLC16A6, SLC1A5, SLC20A1, SLC25A17, SLC2A3, SLC37A3, SLC39A14, SLC43A3, SLC45A4, SLC5A3, SLC7A1, SLCO5A1, SMAD3, SNAI1, SNTB1, SNX9,
SOX13, SOX8, SPAG1, SPATA13, SPRED1, SPRED2, SPRY1, SPRY2, SPRY4, SSH1, ST3GAL1, ST8SIA1, STK10, STK32B, STON2, SYNJ2, TANC1, TASOR2, TBC1D4, TCOF1, TEAD1, TENT5A, TFAP2C, TGFA, TGIF1,
TM4SF19, TNFAIP3, TNFRSF19, TRAF3IP2, TRAF4, TRAM2, TRIB3, TSPAN14, TTC39C, TWNK, UCK2, URB1, USP10, USP36, USP53, UXS1, WDR3, WIPI1, WWTR1, ZC3H13, ZCCHC24, ZNF598, ZNF689, ZNF697, ZNF703

Study: GSE141021
